Set: SA-1456227
Species: Homo sapiens
Database: Harmonizome dataset LINCS L1000 CMAP Chemical Perturbation Consensus Signatures
Set type: small molecule perturbation
Association: gene-small molecule associations by differential expression of gene following small molecule perturbation
Measurement: gene expression by L1000 assay

Increased expression (3):
- XIC (X chromosome inactivation center)
- CD40 (CD40 molecule)
- PARP2 (poly(ADP-ribose) polymerase 2)

Decreased expression (3):
RPS4Y1 MAP7 EIF1AY
